OMDM-2
Homo sapiens, Enrichr library LINCS L1000 Chem Pert Consensus Sigs

Set type: genes differentially expressed after treatment with a drug or compound
Resource: https://maayanlab.cloud/sigcom-lincs/#/Download

Up-regulated or higher (246):
BMP2, DSP, VEGFC, ZBTB18, UBQLN2, LY75, CALML5, CST7, SLC39A6, LOXL2, ANXA10, PON2, CXCL13, EREG, FGF13, HPRT1, MT1E, ALCAM, MINK1, EGLN3, PBXIP1, CA12, SORBS3, IGFBP6, LSM5,
AKR7A3, BASP1, HMGCS1, ABCA12, LAMC2, FABP7, TUBB2A, VPREB1, PLAU, AVL9, CALML3, DUSP5, CDHR5, MT2A, AKT3, MUC13, CAMK2N1, UPP1, TCF7L1, IL7R, BANK1, DSG1, MMUT, FBXO11, CPT1A,
PRSS3, CSRP1, PCNA, FEZ2, RHBDF1, CD96, VEGFA, RGS20, RAB25, TFF1, TNS3, PI3, MT1HL1, MS4A1, PLVAP, LGALS3, NR2F6, TRIO, SCGB2A2, PIP, HAL, CALB1, RAB20, KRT20, HOXB6,
LPCAT1, GALNT3, INHBB, TRIB3, DDIT4, MSMO1, CRYBG1, IKZF1, TFF3, PPDPF, OPN3, ERLIN2, NES, CDH1, IGF2BP3, MT1M, JAG1, ACOT7, GPRC5A, PTK6, LPL, PALLD, KLK12, LCK, EZR,
RPS4Y1, S100A7, EFHD1, TIMP4, SLC75A1, PPP4R1, FLG, PPARG, SLC20A1, KRT14, NFIB, PDGFA, SMYD2, MT1G, CEACAM5, AREG, FXYD5, MLPH, RIN2, AMIGO2, HSD17B2, EPCAM, EFNB2, YWHAZ, BLNK,
ABCC3, SCNN1A, POU2AF1, MTHFD2, CD79A, MT1F, AKR1B10, RFNG, ARL14, TAGLN2, TSPAN3, MT1H, STC2, MT1X, CXCL14, DERA, TRIM16, PLXNA1, HEPH, HOXC10, SPINT1, ANK2, SRI, RTN4, MGLL,
ECT2, FSTL1, SLC26A3, FBN2, RAB40B, AOC1, MAT2A, MCM6, LAMA3, S100A10, ADH5, ERAP1, ANXA4, SHB, ATP2A3, PLEK2, DUSP6, GPX2, CDSN, CDK14, GGCT, CARD10, RFTN1, BIRC3, MTMR11,
POPDC3, PTHLH, ACSL3, PAX5, SLCO4A1, PLS3, AZGP1, SORL1, LAMB3, ITGB4, KRT1, HMGA2, AGR2, TPD52, LGALS4, FAR2, MME, DSTN, NAV2, MARCKS, FLNB, AGRN, PLSCR3, TGFB1I1, CD44,
CDH17, NDRG1, INSIG1, FKBP9, FBP1, BCAR3, FLT3, TYRP1, ADAM9, SDC4, UBE2E3, STK17A, ARL6IP1, TM4SF4, SPRY2, FSCN1, ERBB2, DSC1, PSD3, GPM6B, NT5E, SMS, RELB, SRPX, MRPS2,
PHLDA1, FAM162A, SPRED2, KRT81, CCNG2, CCND2, PYGB, HILPDA, EIF4EBP1, JCHAIN, TFF2, SFRP1, DNAJB1, GAS6, CD9, KLF6, TNFRSF10B, P2RX5, KLK10, VDAC1, KLK13

Down-regulated or lower (239):
TPD52L1, ZNF106, NPL, APOA1, LUM, CYP4B1, BEX3, HERC5, NDUFAF3, APOC1, FADS1, TSPYL5, PELI1, GREB1, GPC3, DLC1, MLLT3, TYROBP, GMPR, TLR7, CADM1, ZNF652, SAMHD1, COLEC12, DDX21,
NHERF1, MAGEB2, SLPI, REXO2, RSAD2, MAF, TNFAIP2, RXYLT1, CPVL, CTR9, RNASE6, CD14, MRPS7, IFIT3, FASTKD5, MSLN, HIGD2A, HBD, HOXB2, FAM117A, DCN, C3, CKB, FCGR2A, MUC16,
CUX1, PLAAT1, COBLL1, KIAA0513, SERPINA1, MECOM, VSIG4, ACAD8, PTGIS, HSPB8, TGFBR3, CADPS2, HP, RELN, CASP10, ZW10, SLC34A2, MGP, MNDA, SIK1, IFITM2, AQP3, ITM2A, CLDN10, PTCH1,
TMSB15A, ASRGL1, NUP85, VCAN, TPSAB1, PRAME, ROBO1, KRT19, NCAM1, MS4A6A, TLR5, KAZN, SELENOP, PDGFRA, TESC, TSPAN12, POLR2I, STIMATE, MERTK, RNASE1, SGK1, FPR1, JUNB, C5AR1, STXBP2,
PLPPR1, FCER1A, NR4A2, LAMP3, CFB, S100A9, CXADR, ADAM28, PEG3, ELP1, PSMD2, MS4A4A, SEZ6L2, CP, ACP2, NRGN, F13A1, CFI, P3H2, FCN1, ID2, ATP5MG, NME5, PIEZO2, NR2F2,
CITED2, LAPTM4B, ZNF331, RNF130, HOXD1, PRKAR2B, GLCE, TPPP3, FOLR1, IDH2, LTF, MX1, ATP5F1B, RARRES1, MPZL2, SFTPD, TNFSF10, LXN, FCER1G, BTG3, PPP1CC, SOBP, SCGB2A1, LGR5, SERPINF1,
CHGB, ZFPM2, ADGRG2, FLRT2, NPTN, MEIS1, ANOS1, LYPD1, MEIS2, IGF1, SPON1, CLEC2B, MN1, WASF1, PSMD6, IFI44, NINJ1, MX2, IFIT1, HS3ST1, C2, POLR2L, LY6E, SERPINA3, LOX,
MSRB2, EGFL6, AIFM1, CDCA4, RRAGD, LMO2, FRZB, GAS1, FGG, SFPQ, BEX4, KRT13, LTA4H, ADAMTS1, EFHC2, PMP22, CLEC7A, GRIA2, FAM171A1, NXN, NDUFS3, CD163, DAPK1, SLC26A2, SNX10,
SUSD4, IFRD2, SPR, DUSP1, GNAS, CPE, USP18, SELL, SERPINA5, TGM2, EMC7, IFI44L, RBP1, FGF9, S100A8, EMX2, WFDC2, ALDH1A2, IFITM3, KCNK3, RGCC, GJA1, ALDH1A1, DNAJA3, GRB2,
CLGN, LCN2, DNM3, RAI2, NEO1, TRIM44, QPCT, RHOBTB3, ZNF467, WT1, TCEAL9, UQCRFS1, GNA15, PNMA8A
